LJP007 HA1E 24H-quizartinib-10
Homo sapiens, Enrichr library LINCS L1000 Chem Pert

Set type: genes differentially expressed after treatment with a drug or compound
Resource: https://clue.io/

Up-regulated or higher (55):
- AKR1C1 (aldo-keto reductase family 1 member C1)
- AKR1C2 (aldo-keto reductase family 1 member C2)
- AKR1C3 (aldo-keto reductase family 1 member C3)
- ARHGEF2 (Rho/Rac guanine nucleotide exchange factor 2)
- ASNS (asparagine synthetase (glutamine-hydrolyzing))
- CARS1 (cysteinyl-tRNA synthetase 1)
- CCND1 (cyclin D1)
- CCND2 (cyclin D2)
- CDCP1 (CUB domain containing protein 1)
- CFD (complement factor D)
- CHAC1 (ChaC glutathione specific gamma-glutamylcyclotransferase 1)
- CXCL14 (C-X-C motif chemokine ligand 14)
- DDIT4 (DNA damage inducible transcript 4)
- DKK1 (dickkopf Wnt signaling pathway inhibitor 1)
- DUSP6 (dual specificity phosphatase 6)
- EFR3A (EFR3 homolog A)
- EIF4EBP1 (eukaryotic translation initiation factor 4E binding protein 1)
- ELK3 (ETS transcription factor ELK3)
- FAR2 (fatty acyl-CoA reductase 2)
- FOSL1 (FOS like 1, AP-1 transcription factor subunit)
- GDF15 (growth differentiation factor 15)
- GNG11 (G protein subunit gamma 11)
- HMGA2 (high mobility group AT-hook 2)
- HSPH1 (heat shock protein family H (Hsp110) member 1)
- IFI44L (interferon induced protein 44 like)
- IFI6 (interferon alpha inducible protein 6)
- IFIT1 (interferon induced protein with tetratricopeptide repeats 1)
- IGF2BP3 (insulin like growth factor 2 mRNA binding protein 3)
- IGL (immunoglobulin lambda locus)
- ISG15 (ISG15 ubiquitin like modifier)
- JCHAIN (joining chain of multimeric IgA and IgM)
- LGR5 (leucine rich repeat containing G protein-coupled receptor 5)
- LY6E (lymphocyte antigen 6 family member E)
- MET (MET proto-oncogene, receptor tyrosine kinase)
- MSLN (mesothelin)
- MTHFD2 (methylenetetrahydrofolate dehydrogenase (NADP+ dependent) 2, methenyltetrahydrofolate cyclohydrolase)
- MX1 (MX dynamin like GTPase 1)
- MX2 (MX dynamin like GTPase 2)
- NQO1 (NAD(P)H quinone dehydrogenase 1)
- NT5E (5'-nucleotidase ecto)
- PAN2 (poly(A) specific ribonuclease subunit PAN2)
- PCK2 (phosphoenolpyruvate carboxykinase 2, mitochondrial)
- PEX11A (peroxisomal biogenesis factor 11 alpha)
- PHGDH (phosphoglycerate dehydrogenase)
- PHLDA1 (pleckstrin homology like domain family A member 1)
- PSAT1 (phosphoserine aminotransferase 1)
- RAB4A (RAB4A, member RAS oncogene family)
- SLC7A11 (solute carrier family 7 member 11)
- SPATS2L (spermatogenesis associated serine rich 2 like)
- SQSTM1 (sequestosome 1)
- STAT1 (signal transducer and activator of transcription 1)
- STC2 (stanniocalcin 2)
- STX1A (syntaxin 1A)
- TGFBR2 (transforming growth factor beta receptor 2)
- TMT1A (thiol methyltransferase 1A)

Down-regulated or lower (58):
MEIS1, DMTF1, SORL1, EFHD1, PAWR, TIMM22, TACSTD2, NOTCH3, EID1, LTF, CYP1B1, CYP51A1, DEFB1, GATM, HSPB8, CCL2, TARP, COCH, MLPH, CHI3L2, TUBB2B, LMCD1, BCL6, MARCKSL1, PAPSS2,
LTBP1, TNC, IGFBP3, TPM1, MYL9, SERPINA3, FKBP11, TNFAIP3, TRIB2, COL5A1, SPON2, MAOB, VDAC1, GREB1, HMGCS1, CLDN10, TAGLN2, LEF1, CLU, SPTSSA, CELF2, PDIA3, FGFR3, EMP2, S100A10,
PRSS23, DDAH2, DHCR7, TUBB2A, HYOU1, EFEMP1, IFI30, HP
